Organism: Homo sapiens
Source: Harmonizome dataset LINCS L1000 CMAP CRISPR Knockout Consensus Signatures
Set type: gene perturbation
Association: gene-gene associations by differential expression of gene A following perturbation of gene B
Measurement: gene expression by L1000 assay

Increased expression (250):
ADO, LCN2, SSBP2, CD9, HSPA1A, KLK11, BIK, CXCL8, KRT15, SERPINB2, IPO13, IGLL1, HTRA1, PEG10, F2RL1, STC2, EGR2, TACSTD2, S100A11, KLK10, MAL, PHLDA2, ANXA11, PITX3, TREM1,
ELF3, CRYAB, KRT19, BBOX1, SH3TC1, DEPP1, ZNF395, UCHL1, CYP4B1, BPGM, GSTP1, SLPI, TNFSF4, CDKN1A, XIC, CNOT4, LTBP2, NT5E, NEU1, DNAJB1, AQP3, PLAUR, CHIC2, BASP1, RAB5IF,
RGCC, TM4SF1, GADD45A, WASHC4, MBOAT7, SGK1, KCNJ15, MVP, FOLR1, PTHLH, NRBF2, PPP1R15A, OXTR, IL1RN, CEMIP, RFTN1, SPRR3, PLBD1, CALB1, EHD1, TCL1A, BCAT2, NRIP3, MAFF, UBE2L6,
CEACAM6, GPRC5A, ECM1, PKM, CCL20, AAMDC, CD7, BAMBI, SCEL, RIPK4, DOK5, INHBA, MYB, RALA, COG7, AUTS2, CTSD, AOC1, DNTT, CTSZ, VPREB1, HSPH1, GSDME, IL1B, PHLDA1,
EDN1, ATF4, BST1, PFKP, NPR3, PSEN1, CD1B, CD79B, SLC2A3, VNN1, WT1, CD22, GALNT1, PXDN, CA12, SLC18A1, CCDC6, TNIP1, ZBED2, FRMD4B, LAT2, BCL3, SHROOM2, ALDH3B1, SFRP4,
GSTM3, ARMCX2, PLIN3, RGS20, FOXC1, HDAC9, EFEMP1, INPP4B, TFPI2, PFKFB3, SLC16A4, FST, NYNRIN, PHACTR1, HS2ST1, TALDO1, CTNND1, SQSTM1, GRN, TUFT1, LEFTY1, LAMB3, ENC1, RCBTB2, GPR137B,
SLC7A11, LY96, CLDN10, TPM4, SCGB2A1, GALNT14, GM2A, NUDT9, RIT1, RELA, RABAC1, FOSL2, TCP11L1, ATP6V0E1, LAMC2, S100A10, MAP9, FAIM, RAB25, KRT14, KRT13, GATA6, POLDIP2, FOXG1, EFHD1,
VDAC2, GLDC, FOS, DIRAS3, BCAT1, DEFB1, NRG1, LASP1, RPL23AP7, INAVA, KYNU, CLDN7, AICDA, TUBA4A, NREP, MGAM, MICA, PTK2B, MAP1LC3B, HK2, SERINC3, THBS2, NDP, HAL, SLC29A3,
SARS1, CSNK2B, ATF3, VTCN1, NLRP2, GOLT1B, NIBAN1, YPEL5, HOMER3, CLTB, LINC00623, GALNT7, CD59, ARSJ, KRTAP1-1, STYXL1, PNMA8A, SGCE, FKBP1A, OSBPL9, SPRR2B, TICAM1, IFNAR1, WFDC2, RASAL2,
CHST1, DDIT4, SORT1, TNFRSF10B, NQO1, ACVR2A, GADD45B, KL, CEBPG, AK4, CRIPT, ARHGAP22, STX6, ARSL, BCL6, SIRPA, FGFR1, KIF1C, KLF10, IL33R, ARHGEF28, ZPR1, ARL4C, RTN3, PTPRK

Decreased expression (249):
LYZ, HSPB1, CCL19, CXCL14, PLA2G2A, SPARCL1, CXCL9, PRDX2, CA2, MGP, DES, LUM, NNMT, HBB, JCHAIN, PBX1, SLC26A2, DNAJA3, SUB1, LGALS13, COL6A2, GRIA2, C1R, ZBTB20, PLN,
FGF13, PDLIM3, SFRP1, TMSB15A, C1S, COL15A1, PRIM1, ENPP2, PTCH1, RTN1, C1QA, SYNM, SCD5, GNA11, EEF1A2, TOM1L1, STK10, ELP1, FSTL1, OLFM1, MS4A6A, RUFY3, SERPINF1, ADAMDEC1, FGL2,
P2RY14, CXCL12, METRN, TSPAN7, SORBS1, GNG12, SLC5A6, ALDH1A1, FZD6, CAV1, SCD, CALML5, IGFBP5, GATM, RGS1, REEP1, LXN, ADH1B, CPA3, LSM5, CXCL13, TNC, CADPS2, MS4A4A, PRR11,
PNISR, HHEX, NFATC3, CHN1, CDC20, KIF20A, PRC1, GOLM1, HOXC6, SFN, HELLS, TSPAN13, GUSBP3, FIS1, HSPB8, PLEK, GZMA, TMT1A, FRZB, ARHGAP29, BTBD3, CCL8, RARRES1, TMEM158, HLA-DPA1,
ASPN, TXLNA, PDE4B, SDC3, CFD, IL10RA, TENT5C, CSF2RB, PRKCB, TIMM17B, ZNF721, TBC1D9, ACAT1, SERPINB9, FHL1, CXCL10, PCLAF, HERPUD1, GNG10, GCH1, DCLK1, CHRDL1, ADAT1, SEPTIN10, DUT,
TPBG, IRF8, CD36, A2M, RGS5, BEX1, PPA2, FCER1A, CCND1, TXNIP, VAMP1, TFF1, GREM1, IL13RA2, RAPSN, ACSL5, NFIB, SMTN, AADAC, BMI1, RCAN2, STOM, CEP15, REV3L, FOXF1,
LONP2, OPHN1, LAMA4, KANK2, MTUS1, HLA-DOB, BMP4, MERTK, IGF1, DLD, CYP3A4, ARPP19, ACTC1, C1QB, FUBP1, RPL10, INSR, ZBTB18, SAMSN1, SLC16A1, SLC6A8, OIP5, TMEM176B, GPM6B, PMP22,
ABCA8, SUCLG2, DST, DPT, SLC2A4RG, CNN3, LUC7L3, RPS6KA5, ID2, PCK1, MFAP4, ITGA7, CHGA, MELK, P4HB, TBX3, ISCA1, ICMT, LY6E, CDS1, CILP, POLE2, CD163, SELENOP, RHOBTB3,
FBLN2, CROCCP2, H1-0, CLU, INPP4A, CCR2, PCSK1, NPTX2, FABP4, TNNI2, CDC42EP4, HOXA5, NTS, SERPING1, PROM1, RUFY2, CDKN2C, MGST2, PRKDC, NAE1, PTPRN2, DIO2, MSX1, ZNF160, GLTP,
FANCI, TGFB1I1, CSGALNACT1, ECI1, GPD1L, ACKR3, TFR2, RASA4, CCL21, CDKN3, XRCC2, NID1, CXCL11, NAAA, GAS1, KHK, ALDH1B1, F13A1, CLIC2, RELN, ITGA6, WSB1, ENPEP, CES3

Gene set: BCL2L11
BCL2-like 11 (apoptosis facilitator). The protein encoded by this gene belongs to the BCL-2 protein family. BCL-2 family members form hetero- or homodimers and act as anti- or pro-apoptotic regulators that are involved in a wide variety of cellular activities. The protein encoded by this gene contains a Bcl-2 homology domain 3 (BH3). It has been shown to interact with other members of the BCL-2 protein family and to act as an apoptotic activator. The expression of this gene can be induced by nerve growth factor (NGF), as well as by the forkhead transcription factor FKHR-L1, which suggests a role of this gene in neuronal and lymphocyte apoptosis. Transgenic studies of the mouse counterpart suggested that this gene functions as an essential initiator of apoptosis in thymocyte-negative selection. Several alternatively spliced transcript variants of this gene have been identified. [provided by RefSeq, Jun 2013] (NCBI Entrez Gene Database, 10018)
Link: https://ncbi.nlm.nih.gov/gene/10018
